Organism: Homo sapiens
Source: Harmonizome dataset LINCS L1000 CMAP CRISPR Knockout Consensus Signatures
Set type: gene perturbation
Association: gene-gene associations by differential expression of gene A following perturbation of gene B
Measurement: gene expression by L1000 assay

Increased expression (248):
LSM5, STXBP2, SERPINF1, CRISPLD2, EPHX1, TCTA, PLIN2, PAK1, PHYH, METRN, APOD, TSPYL5, MICAL2, BAG2, KRT19, RHOB, CLU, PMP22, NINJ2, ARHGAP29, PLEKHB1, PTK2, DACT1, NUDT4, DDAH1,
MXRA7, CCNA2, COMP, FABP1, NAP1L3, TYMS, PCP4, ZBTB18, BGN, SERPINA1, MB, NID1, AEBP1, GREM1, CFP, ARID1A, KDM5D, SELENBP1, FASN, KRAS, LGR5, NCOA3, APOB, NACC2, TIMP3,
ZCCHC24, CRIP1, ACAT1, SIDT2, SNX7, CYRIA, CTSH, SIKE1, COL11A1, C11orf71, ADIRF, SERPIND1, PID1, INHBA, ASPN, PLN, GRINA, PDE4A, TPPP3, CCND1, ECM2, HS2ST1, RUBCNL, EEF1A2, EPCAM,
CCL19, ADGRF5, SPOP, MIS18BP1, MARCKSL1, MERTK, CHST2, PLS3, COL14A1, PDP1, NUAK1, PTGIS, OLFM4, G0S2, FRZB, TSPAN4, PKN1, DPYSL2, CTSK, P2RY13, THAP12, GGCT, APOBEC3B, C5AR1, SF3A2,
SPTSSA, CYP1B1, TMEM131L, CMAHP, SLC5A6, RSF1, SLC16A5, PDLIM5, FADS1, COL6A2, DNMT3A, SPOCK1, PDGFC, TPSAB1, RBL2, THY1, PIK3R1, SERPINI1, CHRDL1, XAB2, KLF13, UGT2B17, GYG1, IL17RB, SS18L1,
ZFP36L1, NSMF, ERBB4, THBS2, COL10A1, CFD, AGT, ALB, EIF1AY, BMP4, ORM1, COL6A1, RALGAPA1, CR2, HNMT, CYFIP2, STK26, COCH, PRKCB, CHN2, TMT1A, REG3A, SYBU, TAGLN, ANGPTL2,
AKR7A2, EPB41L4B, SYNGR3, SEMA4C, TBC1D9, ZBTB16, ROCK2, SLC15A2, GDF15, CADM1, CPB1, RRAS2, COL18A1, FCER1G, MKNK2, MYB, HEPH, NFAT5, LDLRAD4, LIMCH1, SLC24A3, EFHD1, CHST15, CILP, PCF11,
AXL, ATP6V0E2, LMCD1, MAGED1, MGAM, TBL1X, CLDN3, BCAT2, SQLE, SOS2, AHSG, DDX3Y, KRT18, GNAS, PRKCZ, CDC42EP3, ACSL5, PRKCA, OSBPL11, HTATIP2, ATXN1, SMURF2, RBM7, WASL, CHKB,
KLHL2, ZFPM2, CD302, IL6, TBC1D16, PAX5, ABCC5, JADE3, PAFAH1B1, RAPSN, CACNA2D2, RXRA, DIDO1, AGR2, TCFL5, CST3, DCLK1, UBE2D1, TARDBP, ATP2A3, AHR, GPI, SIRT3, CADPS2, CROCCP2,
SVIL, RPS4Y1, LAMP5, UCP2, CHFR, BSG, DEPTOR, PLPPR1, ANGEL2, LRRC15, SPTAN1, TLN1, ITGBL1, ALDH4A1, KLF11, SOCS5, C2CD2, DHRS2, NFIB, APOH, ZHX2, PPDPF, CD37

Decreased expression (250):
COG7, CA2, CHAC1, CDCA4, KLK10, PI3, SLPI, GJA1, NPIPB3, AKR1B10, HOPX, ATP6V1D, SNCA, VNN1, AHNAK2, FBN2, GLOD4, CA12, DEFB4A, SRC, BCL11A, COG5, SERPINB3, SERPINB4, SLC4A4,
PDZK1IP1, CXCL8, MBOAT7, KLK11, SERPINB5, KYNU, FCGBP, ATF3, TRIM29, RND3, CLTB, CRNN, ABLIM1, TRIM16, NPR3, MUC5AC, HOXB2, HPGD, MREG, KLK13, ERAP2, SOD2, CRCT1, ADAM28, FABP5,
RPL10, IKBKE, DHRS9, SPRR3, KRT6A, RGCC, WDR7, IVL, CALML3, WNT5A, TGM1, FGFBP1, MAP7, TFF1, ATP2B4, CYP3A5, SPRR1A, DSG3, ADM, TREM2, CHGB, MAFF, PSCA, SPP1, CCDC86,
RHCG, ACP3, RSL1D1, S100A7, EHBP1, TMPRSS11D, KRT1, FIS1, ZNF160, A2M, GYPC, SPINK5, MMP12, PAMR1, LRRN3, MUC4, FRMD4B, VLDLR, HSPB6, CTSC, ITGA6, FOXG1, CHIC2, ABCG2, PRSS21,
EIF5A, PTPRZ1, GSTP1, CEACAM5, OXTR, RNF125, KRT16, KRT17, CYP2C18, TMED9, RGS20, PPBP, RAB3B, SLC7A11, YIPF5, UPK1B, PLPP3, TRAM1, ANXA10, P3H2, DIRAS3, SLC7A1, ATP8B1, ZDHHC6, KLK8,
CD34, GLA, COL4A5, ABCC3, CARHSP1, OXA1L, FOXD1, TNIP1, TARBP1, GALNT7, CTSG, BHLHE41, RBM34, KRT13, UCHL1, FMO2, CHEK2, SFRP1, STMN2, EIF2S3, DDX21, NTS, MUC5B, LCN2, SCEL,
KLK12, TMEM164, ZFP36L2, CTSS, CXCL10, PLIN3, SEMA3A, UTRN, MBD1, MYRF, FOXF1, CD1C, LCMT1, HMGCS2, ELL2, CD320, RIMBP2, MTUS1, ZNF185, PERP, SRSF5, KLK7, COL4A6, PTHLH, NT5C2,
MOXD1, CYBA, ETFB, TRMT2B, DDX11, CYP24A1, VWA5A, MAST4, AQP3, MSMB, IL1R2, MCL1, CCDC68, CCL22, TM9SF3, PLEK2, JPT2, TGM2, CCNA1, POLDIP2, SCD5, STOM, CKS2, OPHN1, EIF3G,
TRIP6, EPS8L1, ZC3H12A, RUFY1, BDKRB1, PLA2G4A, TM4SF4, IL36RN, TGM3, HOXB6, EPS8L3, PF4, STUB1, GCNT3, SLC16A1, MRC2, CHST12, ATF4, LY6D, PDLIM1, CD1A, SLC17A5, HNRNPAB, MALL, MYO1C,
IER5, SEL1L3, METTL9, SPRR1B, CAV2, GAPDH, EFNA5, KLF6, BEX3, KRT6B, GTF2H3, TSPO, CTBP2, PIM1, RAB5IF, DUSP1, ETHE1, SRGN, PYCARD, ECM1, TNFSF10, TMEM45A, TMPRSS11E, CLDN10, IFIT3

Gene set: MAP3K1
mitogen-activated protein kinase kinase kinase 1, E3 ubiquitin protein ligase. The protein encoded by this gene is a serine/threonine kinase and is part of some signal transduction cascades, including the ERK and JNK kinase pathways as well as the NF-kappa-B pathway. The encoded protein is activated by autophosphorylation and requires magnesium as a cofactor in phosphorylating other proteins. This protein has E3 ligase activity conferred by a plant homeodomain (PHD) in its N-terminus and phospho-kinase activity conferred by a kinase domain in its C-terminus. [provided by RefSeq, Mar 2012] (NCBI Entrez Gene Database, 4214)
Link: https://ncbi.nlm.nih.gov/gene/4214
